Gene list: NFYB KD MOUSE GSE56838 CREEDSID GENE 1342
Species: Mus musculus
Database: Enrichr library TF Perturbations Followed by Expression
Study: GSE56838
Set type: genes differentially expressed after knockdown, knockout, mutation or overexpression of the named gene
Resource: http://www.ncbi.nlm.nih.gov/geo/

Up-regulated or higher (231):
Ccdc86, Cenpm, Idh3g, Slc27a3, Slc40a1, Id1, Parm1, Sfn, Commd3, Phlda3, Rnf128, Slc25a31, Ap1s3, Rbms1, Fgfbp1, Ilk, Slc35f1, Taf7l, Phldb2, Stbd1, Ubtfl1, Serpine2, Fhit, Tex12, Arhgef26,
Irs2, Cald1, Nmnat1, Insm1, Prom1, Pfn2, Ccn2, Selenop, Gbp2, Map7d2, Itga8, Ptpn14, Dusp4, Calcr, Pde3b, Il17b, St6gal2, Pam, Sall2, Ddx4, Gcm1, Pdzrn3, Cpt1c, Thbs1, Perp,
Sos2, Ripk4, Ahnak2, Grhl3, Acta1, Ldoc1, Cep170b, Il33, En2, Ltb4r2, Rims1, Crygd, Nrk, Kbtbd3, Cldn6, Ddit4l, Creld2, Elovl4, Gpc4, Gulp1, Phlda1, Ei24, Acyp2, Sycp1, Mcam,
Fmr1nb, Bmi1, Jun, Cnn2, Colec12, Tusc1, Gbp3, Ccn1, Arap2, Tram1l1, Fgfbp3, Krt8, Tpm1, Pdpn, Adgrl2, Ly96, Slc26a2, Cdkn2a, Trim68, Snrk, Tmem59l, Slc25a24, Sdc4, Arg2, Eomes,
Cldn7, Parva, Vopp1, Pla2g4a, Nudt10, Eeig2, Wdr35, Plin2, Cgref1, S100a6, Pm20d2, Gca, L3hypdh, Cpeb2, Pgap4, Hsf5, Anxa1, Tm6sf1, Pcdh8, Prtg, Ccdc158, Irgm1, Sack1h, Crlf1, Tex15,
Sohlh2, Cdkn2b, Krt18, Btla, Dmrtb1, Khdrbs3, Rnf217, Dmkn, Ptgs2, Rprm, Tpm4, Nfyc, Rtkn, Ccng1, Sh3bgrl, Rb1, Smad6, Ms4a10, Snx25, Sox11, Pmaip1, Tagln, Anxa8, Cd200, Klhl42,
Myl9, Rbm46, Actc1, Csrp1, Pyurf, Fam217b, Moxd1, Tchh, Tent5c, Eif5a2, Col11a1, Btg2, Nudt11, Fam162b, Hsdl1, Fat1, Srsf12, Ndn, Scand1, Fam171b, St14, Otx2, Acta2, Cd109, Homer3,
Gpat3, Id3, Rbp1, Smyd2, Amotl2, Mlf1, Cited1, Tafa5, Tmem150a, Lpar6, Ddah1, Scml2, Shank3, Prkd1, Col5a2, Cd34, Rln1, Dcxr, Crip2, Flna, Lpp, Tspan2, Tox3, Coch, Pxdn,
Hmgcll1, Gsto1, Mlana, Hacd2, Asb13, Lpar4, Pim2, Crabp2, Tdrkh, Apela, Tspan6, Grip1, Crygb, Gadd45g, Klf7, Cpeb1, Btbd18, Cdh9, Rnf169, Nsmaf, Polr2a, Dcaf12l1, Sycp2, Slitrk4, Ppp1r36,
Nefh, Anxa3, Gyg1, Ccdc122, Lhfpl6, Sertad4

Down-regulated or lower (247):
A2m, A4galt, Aass, Acbd7, Accsl, Acot1, Actn3, Adgrd1, Adhfe1, Aifm1, Aim2, Aire, Aldh18a1, Aldh1l2, Aldoc, Alkbh6, Ankmy2, Ankrd35, Ankrd37, Ano9, Anp32a, Arrdc4, Ascl2, Aspg, Atf4,
Atp10d, Aurkb, Aurkc, B4galnt4, Bbs1, Bcdin3d, Bdh2, Bhlhe40, Blnk, Bnip3, Brwd3, Cabp4, Calca, Calml4, Catsperd, Ccdc160, Ccdc89, Ccng2, Cd68, Cdc25b, Cdc25c, Cds2, Cdyl2, Ceacam20, Cetn2,
Chac1, Chsy1, Cks1b, Clcnkb, Cpt1a, Crisp1, Cryzl1, Ctsf, Cubn, Cyb5b, Cyp20a1, Cyp39a1, Dhdh, Dicer1, Ebp, Egln3, Egr1, Elf3, Elp4, Ephx2, Epx, Fads2, Fah, FAM183BP, Fbxo16,
Fhod3, Frmd4a, Fxyd6, Fzd5, G0s2, Gab1, Gjb3, Gjb5, Gli2, Gm2a, Gna15, Gpa33, Gprc5b, Gpt2, Gpx7, Gsta3, Gstm2, Gstt1, Gstt2, Gtsf1, Gtsf1l, H1f0, H3c2, Hacl1, Hal,
Hck, Hes1, Hibch, Hint2, Hk1, Hopx, Hsp90b1, Hspb6, Ier3, Ifitm3, Inhbb, Iqcg, Itpka, Jdp2, Kdm4a, Klf2, Klhl10, Klk1, Kng1, Lactb2, Lemd1, Lgals3, Lgmn, Lix1l, Loxl2,
Lrrc34, Lrrc8d, Lrriq4, Ly75, Manba, Map10, Mavs, Mcf2, Mical1, Mitf, Morn4, Mrpl41, Msl3, Mthfd2, Mttp, Myo1f, Myo1g, Myo5c, Nadk2, Ndrg2, Ndrg4, Neat1, Nfyb, Nkx6-3, Nos3,
Nqo2, Nupr1, Ooep, Osbp, Mia, Otub2, Ovgp1, Oxnad1, Parp16, Pck2, Pcyox1l, Pdcl, Pde9a, Pdgfrb, Pdlim4, Pecam1, Pfkp, Phgdh, Pkhd1, Pla1a, Plaat3, Pm20d1, Pnpo, Pnrc2, Poglut2,
Polr3gl, Porcn, Ppef2, Ppp1r1a, Prx, Psat1, Psph, Pycr1, Rab34, Rcn3, Rlbp1, Rnf19a, Rnf5, Sapcd2, Sdf2l1, Sema4a, Sfrp1, Spp1, Six1, Slc11a1, Slc15a1, Slc1a4, Slc25a12, Slc25a13, Slc25a16,
Slc2a3, Slc38a5, Slc43a3, Slc47a1, Slc7a1, Slc9b2, Smarcd3, Smoc1, Smpdl3b, Snx1, Acat2, Sptssa, Srgn, Stmn2, Stmn3, Stra8, Styxl2, Sult6b1, Tceanc, Tcl1, Tdrd12, Tekt1, Tet2, Tgfbi, Thy1,
Tm7sf2, Tmbim1, Tmem256, Tnfsf11, Tnfsf13, Tnfsf9, Tnni3, Trib3, Tspo, Tst, Ttc12, Ttc29, Tulp2, Ugdh, Upk3bl, URAHP, Vegfa, Vwf, Wfs1, Zbtb8b, Zic2, Zic5
